Organism: Homo sapiens
Source: Enrichr library LINCS L1000 Chem Pert
Set type: genes differentially expressed after treatment with a drug or compound
Resource: https://clue.io/

Up-regulated or higher (23):
DDX3Y, IFI44L, SCGB2A1, G3BP1, RTN2, FXYD2, IFI6, CD14, LITAF, SRGN, MEGF9, SNAP25, TNFRSF21, AQP3, CPM, CTSH, QPCT, MMP7, MATN2, UBE2G2, PI4KA, CRKL, RPS4Y1

Down-regulated or lower (50):
AGR2, AGT, AKR1C3, C3, CA2, CALB1, CFB, CHAC1, CILP, COL1A2, CPD, CXCL12, DHCR24, EPCAM, FEZ1, GAS6, GJA1, HTRA1, IGL, IL13RA2, IL6ST, JCHAIN, MAF, MFAP2, MFAP4,
MXRA5, NAT1, NTS, P4HTM, PDGFC, POSTN, POU2AF1, PRDX2, PTN, PTPRD, PXDN, RGS1, RUNX1T1, SCNN1A, SDC1, SELENBP1, SERPINE2, SHC1, SLC2A5, SULF1, TFF1, UCHL1, XIST, YWHAE, ZFPM2

Gene set: LJP008 MCF7 24H-NU-7026-10
